Organism: Homo sapiens
Source: Harmonizome dataset CM4AI KOLF21J CRISPRi Gene Perturbation Atlas
Set type: gene perturbation
Association: gene-gene perturbation associations by differential expression of gene A following perturbation of gene B
Measurement: gene expression by RNA-seq

Increased expression (255):
SERTM1 ELF4 OR2B6 TAS2R30 ZNF541 GHRHR CALHM2 TBX6 NIPAL4 CNTN5 GNG3 VMAC CYP3A43 AGBL4 C10orf90 REEP1 WFDC13 PRAM1 IQCJ ARL11 BTK LMNTD2 GCSAM TSPAN16 ADGRG3
LOC122526780 GBX2 MEIS1 SLC39A5 CIMIP4 TNFSF10 CXCL2 SSTR5 POSTN UCN3 SLC15A4 P2RY8 CFAP107 RASA4B TMEM171 LIN37 UCP1 HBA1 MAJIN TRPV6 SLC67A1 TRPV5 SLC43A2 ATOH1 MPO
LGALS9 UBE2U PNLDC1 SPAG6 STAP1 NPIPA8 MAGED4 DRP2 GNAT2 MGARP ZC3H11C SPATA31H1 OXCT2 TTLL8 CBY3 NR4A2 SRGN EXOC3L1 C6orf118 ST6GALNAC2 PRRT4 ALDOB RUNX3 ELFN2 PHF24
TACR2 PGLYRP1 OR6F1 KRT86 TMPRSS7 SPMIP10 IMPG2 ABCA9 GATA6 PLEK2 NPIPB9 VSX2 AMBN SLFN11 CABCOCO1 ABCC2 CFAP157 HEATR9 SCGB3A1 TENT5D NXPH3 PIGZ HNF4A EDAR ACTL10
OTULINL IZUMO1 CPNE5 TENT5C SLC22A10 TCP11L2 SLC35G6 BTBD19 SHOX2 ANKRD62 C3orf49 CLEC4D NAP1L5 CLEC4G TMIGD2 CSF3R TBC1D26 MRAP ZMYND12 ALOX15B RSPH10B TECRL DRD2 POTEI POTEF
C16orf78 HOXD1 BRDT OLR1 EDN3 FNDC9 DNAH12 PMP2 ESAM TESPA1 SV2C MAGEB17 DPRX CXCR4 ZMYND10 LRRIQ3 HPX SLC52A1 C2CD4D LRRC24 MMP12 ITGAL UBXN10 TMPPE TCN1
TMEM213 SOX30 TMEM88 RAB6C PCSK1 MEPE CLEC2L CD34 SYT5 BHLHA15 ADGRD1 PADI1 SLC4A4 RTN4RL1 IL1B TRPM8 SYTL5 CIB3 THEM6 IL11 PTPN7 GLB1L2 SPHKAP FRMPD1 LAMP3
ASB15 NRIP3 ADAMTS13 SLC35G2 PPP1R1B SERPINB9 KCP STN1 METTL9 BTN3A2 MYO3B CYTIP MMD ACBD5 NT5DC1 PIGP EXOC5 CCDC92B SMC2 RBFOX2 GAN TAF1 PRDM2 BTBD9 SOX13
APEX2 ZNF398 PEX19 PGF CERCAM TRPC6 NECAP1 B3GAT1 MAIP1 OCIAD1 CST3 BICD2 HIPK3 SPATC1L CYP26A1 REXO5 EFNA3 GARIN2 ARHGEF1 AKAP6 HEYL PLEKHD1 GTF2E1 PLXDC1 GALC
CABLES1 TMEM39B SSBP2 MORF4L2 TRPV1 ADD3 KIDINS220 DPH3 SEC14L1 ITPRIPL1 ATP6V1E2 TBC1D13 FAF1 STK24 ADAT1 ZKSCAN7 F8A1 TAF1A PTPRE CHTOP TYW1B ZFP69B MT1F HEMK2 KCNJ6
SLCO4C1 CREBL2 ZNF143 FBXW4 RANBP9

Decreased expression (89):
EBF1, BBOF1, TMEM130, HSPA1L, PIH1D2, NECAB2, NME8, PSD, EBF4, ACSBG2, RGPD1, CFAP53, BATF2, PTGDR, SLC8A3, BTBD18, TSHR, ZNF547, AKNAD1, KCTD21, VEGFD, PNMA8B, KCTD16, KLB, DAW1,
CNTN3, NHLRC1, HCN4, TP53INP2, GLRB, KLK13, OR2F1, TMEM221, ZNF440, TNFSF11, CPNE9, B4GAT1-DT, HRAS, SMG9, ZNF660, CWF19L1, WASL, CHST13, H2BC15, RGS10, UBA6, HRK, MATN3, ARL6IP5, CRYZ,
YWHAG, TNS3, MGMT, KIAA1586, ERVH48-1, MBD6, SPATA12, ACVR1C, CIAO3, FPGT, C6orf163, KDM6B, UNC5D, CDCA3, KCNE5, HOMER3, SENP2, AIF1L, DUSP22, DNAH7, C11orf65, CRYAB, SLC2A1, PIF1, NADK2,
VCPIP1, SLC9A8, VIPR2, KIF23, HIVEP1, PRELID2, HMBOX1, VDAC1, IFI27L2, PSMB1, SRD5A3, NOC3L, SNX3, UBA1

Set: ASGR1
asialoglycoprotein receptor 1. This gene encodes a subunit of the asialoglycoprotein receptor. This receptor is a transmembrane protein that plays a critical role in serum glycoprotein homeostasis by mediating the endocytosis and lysosomal degradation of glycoproteins with exposed terminal galactose or N-acetylgalactosamine residues. The asialoglycoprotein receptor may facilitate hepatic infection by multiple viruses including hepatitis B, and is also a target for liver-specific drug delivery. The asialoglycoprotein receptor is a hetero-oligomeric protein composed of major and minor subunits, which are encoded by different genes. The protein encoded by this gene is the more abundant major subunit. Alternatively spliced transcript variants encoding multiple isoforms have been observed for this gene. [provided by RefSeq, Jan 2011] (NCBI Entrez Gene Database, 432)
